Genome Contacts Lamin-Genome Implications GSE81671 1
Homo sapiens, Enrichr library RNAseq Automatic GEO Signatures Human

Study: GSE81671
Set type: genes differentially expressed between conditions of a GEO RNA-seq study

Up-regulated or higher (250):
CCDC80 DGKI HAPLN1 CNIH1 IKBKGP1 P2RX5 OSBPL8 CEP43 SIAE MAPRE2 ANAPC13 PHACTR2 PAX9 CGRRF1 IKZF5 RPGRIP1 NDUFB1 GRPEL2 DNAJB9 TMEM41B LARP1B TFB2M ARL4A SLC25A32 CLUL1
DPP4 SMIM19 HSPA13 ABCC4 SACS LRRC3 XPOT ACSL1 CCDC28A-AS1 NARS1 SLC2A6 SACK1A UCHL1 RHEBP1 STKLD1 SPHK1 CUBN TMEM208 MT1M BMP6 RP11-717K11.2 H4C15 DOCK11 TSSC2 PTGR2
TMED10P1 SQLE HES6 CARD6 NEGR1 SGK1 SLC38A2 SFXN5 VCAN AGAP3 RSU1 OLFM1 ZNF354B ZBTB21 RIMBP3B SLC19A2 RPP25 FOXP1 ADGRG1 NIPAL1 KIAA0408 AKAP19 CENPP CALCRL TSTD3P
IQCH IL11 FAM185BP CDK15 PHYHIP CD55 KYAT3 TAFA2 TMEM107 DPYSL3 LMNTD1 RP11-1319K7.1 CDC42SE1 ASAH2 EPRS1 TUBB1 TRIM6 PC MAP3K7CL PLPP2 VCPKMT DERL3 SELENOW SEC61G RGPD3
DUSP10 STRA6 MTHFS GRID1 ITGB5 EEF1AKMT2 TTC12 RP11-98J23.2 ZNF707 RASGEF1B AC097374.2 FGFR4 TATDN2P2 TSC22D1 FZD6 PMS2P6 PLEKHA5 SMN2 CTSV PTGER4 CFAP20DC CLK1 NAP1L5 NAB1 MCM9
MAP3K4 ZNF75A LACTB2 TEX14 KDM6A NT5C3A FAT3 RNY4P13 TNFSF12-TNFSF13 CATSPER2 CYP21A2 RP11-408P14.1 UQCC6 DDX3X SENP3-EIF4A1 RP11-415I12.2 ALDH7A1 HYOU1 ADCY9 TMEM65 RANBP17 WDR47 IARS1 VLDLR GUCY1A2
PAG1 ROS1 RNFT1 SYAP1 AC004076.7 PRPSAP1 ITPRIP MAN2A1 SMNDC1 ENOSF1 GLI1 KBTBD2 PELI1 DNASE1L3 TBX20 NEMP2 SPESP1 NAAA PGM2L1 TMEM232 AKR1E2 SLC25A16 RPS2P32 IGFL2 C10orf143
CASP10 TXLNG AC009487.6 ANO7L1 SLC1A1 GRHL1 STK32C TIE1 TAF4B MT1L RGPD5 CHMP1B SERF1B ZRSR2P1 KLF13 PCSK6 PTP4A1 MSR1 NHSL1 XXBAC-BPG246D15.9 SNX25 GLIPR2 TUSC3 ARL16 ST3GAL5
CGNL1 BCL11B EDEM1 C16orf95 RGPD1 GREB1L RPS29 BTBD8 RCAN1 IQCB1 BPGM ULK4P2 RTN3 P3H2 SYBU GNG2 AC145212.1 CYP20A1 HECTD2 GSTT1 RHPN2 ADGRG6 FUZ SMPDL3A WI2-1896O14.1
SCD ARG2 RPL23AP87 FAM107A ZFAND2A CAMLG PSME4 CCNH DAOA AK2 LIMS1 CSKMT FLG XYLT1 RP11-195E2.2 KCNS3 XG PAOX OSBPL10 CDH13 RRAGD USP36 RCOR1 EIF1AXP1 ETV3

Down-regulated or lower (250):
ABCC9 ABHD16B ABHD17A ABLIM1 AC004231.7 AC005943.2 AC006011.4 AC011330.5 AC069368.3 AC107982.4 AC243687.1 ACAN ACTG2 ACTL10 ACTN4 ADRA2C ALDH1A2 ALS2CL ALX4 AMIGO3 ANK1 ANKFN1 ANO4 APCDD1L APOL2
ARHGEF10L ARHGEF3 ARHGEF35 ARSJ ATP1B1 ATXN7L1 B3GAT2 B4GALNT1 BATF2 BCHE BDNF BEX1 BTN2A3P C22orf15 C6orf136 CACNA1D CCDC144A CCDC81 CCDC9B CCL2 CCND2 CD4 CD74 CDRT4 CEP250
CFAP157 CHRDL1 CLEC14A CNTNAP3B COL4A5 COL7A1 CORO6 CORO7-PAM16 COX7A1 CRELD1 CSDC2 CSPG4 CTC-487M23.8 CTD-3138B18.4 CXCL1 CXCL6 CXCL8 CYP27C1 CYP2U1 DBNDD1 DDAH2 DES DHX58 DISC1 DKK2
DLG3 DNAJC6 DNALI1 DRAXIN DRC4 EBF2 EFNA5 EPHB4 EPHB6 EPHX4 ERCC2 ERMN F2RL2 FAM13C FCHSD1 FILIP1 FNBP1P1 G6PD GARNL3 GBP3 GMFG GNAZ GOLGA6L4 GPR65 HERC6
HHIPL1 HLA-DMA HLA-DRB1 IFI6 IGFBP2 IGFBP5 IKZF2 IL27RA ISM1 ITGA9 JUP KCNS1 KIAA1671 KIAA1958 KLHL29 KRT34 LAMB3 LDOC1 LILRB3 LINC02210 LOXL4 LRP5 LRRC1 LRRC2 LY75-CD302
MAB21L2 MC4R MCAM MCF2L MDK MEOX2 MIEF2 MMP17 MOK MTRNR2L10 MYH7B MYOCD MYPN NDNF NGF NHERF2 NLGN1 NOG NOTCH2NLA NPHP3-ACAD11 NPIPB15 NTAN1P2 NYAP1 ODAD2 OSR1
OXCT2P1 PAQR5 PARD6G PCDHA7 PDE1C PGD PIR PITPNM3 PLAG1 PLEKHG3 PLGLB2 PLPP7 PNPLA3 POMZP3 PPL PPP1R14A PPP1R3G PPP4R4 PREX2 PRKAG2 PRR13 PRR7 PTGER3 PTGES3L-AARSD1 PTGFRN
PTPN3 PTPRD PTPRG PTPRK PYROXD2 RAB15 RAB9B RAMACL RASSF4 RCN1P2 REPIN1 RHBDF1 RHPN1 RIGI RNF144B ROBO2 RP11-1070B7.2 RP11-1070B7.3 RP11-219A15.1 RP11-234B24.6 RP11-259G18.2 RP11-371A22.1 RP11-497H16.5 RP11-632K20.2 RP11-641D5.1
RP11-651P23.4 RPL13AP5 RPL23AP7 RPS2P46 RPS2P55 S1PR1 SCUBE3 SEC22B SEMA4B SHROOM2 SIPA1L2 SLC37A1 SLC7A14 SMN1 SMURF2P1 SOX5 SSTR1 ST8SIA6 STARD10 STOX2 STXBP6 STYK1 TBX18 TCF21 TESMIN
TMEM132A TMEM178B TMEM25 TNFSF15 TNIP3 TPCN1 TRHDE TRIM16 TRIM55 TRPC6 TUSC1 UCN2 UQCRFS1P1 USP32P1 USP44 USP53 VIT WASH6P WWP2 ZDHHC11 ZEB2 ZNF124 ZNF23 ZNF718 ZNF732
